Set: CRCGN012_HEPG2_24H:J07
Species: Homo sapiens
Database: Harmonizome dataset Carcinogenome Chemical Perturbation Carcinogenicity Signatures
Description: s,s'-1,4-dioxane-2,3-diyl o,o,o',o'-tetraethyl diphosphorodithioate 21.47 um perturbation at 24 h in HEPG2 (Carcinogenome)
Set type: small molecule perturbation
Association: gene-small molecule perturbation associations by differential expression of gene following small molecule perturbation
Measurement: gene expression by L1000 assay

Increased expression (35):
GSTZ1, PPARG, ABCC5, LCN2, GFOD1, STIMATE, LYN, CCNF, E2F2, CASP2, EVL, ANO1, CBR3, P4HTM, CXCL2, VAV3, IKBKE, PSMB8, NFATC4, CYCS, NOSIP, FZD7, GATA3, CDC45, PMM2,
TMEM9B, WFDC2, MAP3K4, TIMM22, GPATCH8, HELLS, PIGT, THRAP3, MCM3, CCDC85B

Decreased expression (34):
- TRIB3 (tribbles pseudokinase 3)
- SLC7A5 (solute carrier family 7 member 5)
- TLE1 (TLE family member 1, transcriptional corepressor)
- HSD17B11 (hydroxysteroid 17-beta dehydrogenase 11)
- LAP3 (leucine aminopeptidase 3)
- LDHD (lactate dehydrogenase D)
- TSEN2 (tRNA splicing endonuclease subunit 2)
- DNM1L (dynamin 1L)
- PLK1 (polo like kinase 1)
- CASP7 (caspase 7)
- IARS2 (isoleucyl-tRNA synthetase 2, mitochondrial)
- PCCB (propionyl-CoA carboxylase subunit beta)
- EDEM1 (ER degradation enhancing alpha-mannosidase like protein 1)
- VAT1 (vesicle amine transport 1)
- MTFR1 (mitochondrial fission regulator 1)
- MRPS2 (mitochondrial ribosomal protein S2)
- MAPK13 (mitogen-activated protein kinase 13)
- ZMIZ1 (zinc finger MIZ-type containing 1)
- KDM3A (lysine demethylase 3A)
- FBXL12 (F-box and leucine rich repeat protein 12)
- ST6GALNAC2 (ST6 N-acetylgalactosaminide alpha-2,6-sialyltransferase 2)
- XPO7 (exportin 7)
- ERC2 (ELKS/RAB6-interacting/CAST family member 2)
- NGRN (neugrin, neurite outgrowth associated)
- YME1L1 (YME1 like 1 ATPase)
- SOAT2 (sterol O-acyltransferase 2)
- CLTB (clathrin light chain B)
- KCTD9 (potassium channel tetramerization domain containing 9)
- DNAJB6 (DnaJ heat shock protein family (Hsp40) member B6)
- GDF15 (growth differentiation factor 15)
- NDRG1 (N-myc downstream regulated 1)
- UFSP2 (UFM1 specific peptidase 2)
- TES (testin LIM domain protein)
- UBXN2B (UBX domain protein 2B)
